Gene set: MBOAT7
Species: Homo sapiens
Database: Harmonizome dataset CM4AI KOLF21J CRISPRi Gene Perturbation Atlas
Description: membrane bound O-acyltransferase domain containing 7. This gene encodes a member of the membrane-bound O-acyltransferases family of integral membrane proteins that have acyltransferase activity. The encoded protein is a lysophosphatidylinositol acyltransferase that has specificity for arachidonoyl-CoA as an acyl donor. This protein is involved in the reacylation of phospholipids as part of the phospholipid remodeling pathway known as the Land cycle. Alternative splicing results in multiple transcript variants. [provided by RefSeq, Mar 2009] (NCBI Entrez Gene Database, 79143)
Set type: gene perturbation
Association: gene-gene perturbation associations by differential expression of gene A following perturbation of gene B
Measurement: gene expression by RNA-seq

Increased expression (206):
PDE6A, CD160, MGAM2, HYAL4, SIRPB1, C8orf48, TMEM191B, MTTP, PAX7, FGL2, TEX13B, FABP1, NYAP2, UCN, SLC5A7, VWA5B2, MS4A4A, ADGRE3, ZNF208, NANOS3, SIGLEC1, ASB10, ADH1C, MUC20, TREML1,
CRYGN, BHMT2, OR4D9, FAM9B, SLC10A6, OR6J1, ADAT3, GNG10, ANKK1, NEU4, GPR22, TCAF2, C11orf87, OR2AJ1, SPP2, SLC28A3, KCNE4, IL23R, SLC6A18, CIMAP1A, ST6GALNAC1, ZCRB1, SIM1, DUSP8, DECR1,
FOXC1, LY6K, KCND3, ARX, SQOR, H3-5, ZNG1C, GSG1L2, CLEC20A, NFILZ, H2BC3, CBLIF, CCN5, TTLL13, MS4A5, CAPN8, CELA2A, FAM43B, PTGDR2, TUBA3E, OAS1, ELAVL4, SYCP2, MEP1A, PIGZ,
THPO, MAG, ANXA13, OR2L2, KLRF2, RUNX3, TLR8, IL4, GOLGA7B, AMHR2, CD79A, TSSK6, TPRX1, HSPB9, F11, EMX2, SLC7A9, WFDC8, AKNAD1, HKDC1, ANKRD33B, NPHS2, PAGE4, DCLK3, CLRN2,
FCN1, RORC, HTR2A, BMX, APOH, SPTBN5, AKR1B15, CTLA4, BTNL2, CGB2, SHISA8, OR52K1, IBSP, AGMO, ALDH3A1, KLHL10, TYR, SERPINB5, MEIS1, GJB6, EOMES, PLAC1, DMRT1, CCL17, CER1,
P2RX6, KLK5, ASTL, SAMD7, HLA-DQA1, SCNN1B, FCRL1, NPY2R, TGM1, FOXG1, ADGRF5, GREM1, PATE2, RERGL, RAX, COL22A1, NLRP8, APOL3, PIK3R6, MMP12, CLCNKA, PSMA8, HEPN1, GPR179, SLC7A4,
SPDEF, DSPP, MRGPRX3, ANKRD30B, OR6B1, MGST1, POU3F2, ABCA10, CDC5L, CCDC124, OAZ3, MOK, FAAP100, FJX1, SYDE1, GFM2, SHBG, HEATR5B, PRDM10, SERTAD4, SEM1, DDB2, HDHD5, SMG8, PLD1,
ANGPT2, TUBB1, LYST, ZBED8L, DCPH1, COMMD2, TSPAN7, ZNF738, SAMTOR, PRR14, SPP1, ZDHHC9, STXBP5, DCDC1, SLC27A2, RFNG, TPT1, CYSTM1, FLRT2, IL17RC, GORAB, STBD1, TSC22D3, DIS3L, IL34,
FPGS, SLC26A5, EPS8, FRAT2, GFRA2, SHMT1

Decreased expression (94):
- ITGB5 (integrin subunit beta 5)
- LPAR6 (lysophosphatidic acid receptor 6)
- NRBP1 (nuclear receptor binding protein 1)
- PEX26 (peroxisomal biogenesis factor 26)
- MKX (mohawk homeobox)
- NRIP2 (nuclear receptor interacting protein 2)
- BATF2 (basic leucine zipper ATF-like transcription factor 2)
- LRRC7 (leucine rich repeat containing 7)
- FAM133A (family with sequence similarity 133 member A)
- NIN (ninein)
- GMCL1 (germ cell-less 1, spermatogenesis associated)
- LINC02798 (long independently transcribed non-coding RNA 2798)
- SDSL (serine dehydratase like)
- MAP3K4-AS1 (MAP3K4 antisense RNA 1)
- FGF8 (fibroblast growth factor 8)
- CPLX1 (complexin 1)
- TBC1D3I (TBC1 domain family member 3I)
- PTGDR (prostaglandin D2 receptor)
- RHOB (ras homolog family member B)
- LGR5 (leucine rich repeat containing G protein-coupled receptor 5)
- TTLL2 (tubulin tyrosine ligase like 2)
- MBLAC1 (metallo-beta-lactamase domain containing 1)
- PAPOLB (poly(A) polymerase beta)
- TXLNB (taxilin beta)
- CDKN2A (cyclin dependent kinase inhibitor 2A)
- SAMD11 (sterile alpha motif domain containing 11)
- STARD6 (StAR related lipid transfer domain containing 6)
- PLEK2 (pleckstrin 2)
- LIPH (lipase H)
- PROSER1 (proline and serine rich 1)
- SYF2 (SYF2 pre-mRNA splicing factor)
- KCNA2 (potassium voltage-gated channel subfamily A member 2)
- AKR7A3 (aldo-keto reductase family 7 member A3)
- DRD3 (dopamine receptor D3)
- SCNN1D (sodium channel epithelial 1 subunit delta)
- NEK3 (NIMA related kinase 3)
- CFP (complement factor properdin)
- MRPS22 (mitochondrial ribosomal protein S22)
- CATIP (ciliogenesis associated TTC17 interacting protein)
- TM4SF19 (transmembrane 4 L six family member 19)
- LRRC24 (leucine rich repeat containing 24)
- C11orf16 (chromosome 11 open reading frame 16)
- SCTR (secretin receptor)
- TMEM31 (transmembrane protein 31)
- RASA4B (RAS p21 protein activator 4B)
- CERS3 (ceramide synthase 3)
- CFAP53 (cilia and flagella associated protein 53)
- FAM110C (family with sequence similarity 110 member C)
- ETFRF1 (electron transfer flavoprotein regulatory factor 1)
- SMAD5 (SMAD family member 5)
- MAN2B1 (mannosidase alpha class 2B member 1)
- MTFP1 (mitochondrial fission process 1)
- SYVN1 (synoviolin 1)
- PCDH1 (protocadherin 1)
- CEP170 (centrosomal protein 170)
- CYB5B (cytochrome b5 type B)
- MX1 (MX dynamin like GTPase 1)
- XPO4 (exportin 4)
- PRKX (protein kinase cAMP-dependent X-linked catalytic subunit)
- FBXO28 (F-box protein 28)
- C4orf46 (chromosome 4 open reading frame 46)
- SCN7A (sodium voltage-gated channel alpha subunit 7)
- BAG6 (BAG cochaperone 6)
- MORC2 (MORC family CW-type zinc finger 2)
- SLX4 (SLX4 structure-specific endonuclease subunit)
- MCMDC2 (minichromosome maintenance domain containing 2)
- ALG3 (ALG3 alpha-1,3- mannosyltransferase)
- TMEM140 (transmembrane protein 140)
- NTF4 (neurotrophin 4)
- APPL1 (adaptor protein, phosphotyrosine interacting with PH domain and leucine zipper 1)
- ZNF892 (zinc finger protein 892)
- SLC29A3 (solute carrier family 29 member 3)
- ZBTB12 (zinc finger and BTB domain containing 12)
- ACMSD (aminocarboxymuconate semialdehyde decarboxylase)
- FSTL3 (follistatin like 3)
- SYPL2 (synaptophysin like 2)
- ATP2C1 (ATPase secretory pathway Ca2+ transporting 1)
- PNMA8B (PNMA family member 8B)
- SLC11A2 (solute carrier family 11 member 2)
- BCAS3 (BCAS3 microtubule associated cell migration factor)
- CYBA (cytochrome b-245 alpha chain)
- ROBO2 (roundabout guidance receptor 2)
- DST (dystonin)
- TMEM41B (transmembrane protein 41B)
- RIPPLY3 (ripply transcriptional repressor 3)
- SLC9D1 (solute carrier family 9 member D1)
- ZCCHC7 (zinc finger CCHC-type containing 7)
- FOXJ3 (forkhead box J3)
- ZYG11A (zyg-11 family member A, cell cycle regulator)
- AKAP12 (A-kinase anchoring protein 12)
- PPCS (phosphopantothenoylcysteine synthetase)
- GHRL (ghrelin and obestatin prepropeptide)
- PTPN14 (protein tyrosine phosphatase non-receptor type 14)
- WDR45B (WD repeat domain 45B)
